Organism: Rattus norvegicus
Source: Enrichr library DrugMatrix
Set type: genes differentially expressed in rat or human cells and tissues after a compound
Resource: https://ntp.niehs.nih.gov/drugmatrix/

Up-regulated or higher (380):
Lypla2, Bola3, Ybx1, Tmod1, Ccng1, Actn2, Lrpprc, Tnf, Nsa2, Cpne3, Hmgb1, Tcp11l2, Wdr1, Acot13, Grpel1, Acadm, Cul5, Pdlim1, Psma5, Kmt2b, Bnip1, Hnrnpm, Ndufs2, Cox8b, Higd2a,
Lamtor2, Luc7l2, Kat2b, Ppp1r14c, Btf3, Lgals3bp, Nlgn2, Ube2b, Fgl2, Tsc22d4, Nr1d2, Retsat, Arhgef12, Stat3, Cd74, Wbp1l, Prkd2, Nt5e, Id3, Hacd1, Psme2, Aifm1, Ndufb7, Hmga2, Dus1l,
Herpud1, Ldha, Fh, Dync1li2, Mrpl45, Fbxw5, Snw1, Asic3, Txlnb, Cdca4, Mrps28, Chsy1, Rps3a, Med1, Rpl32, Cstb, Npm1, Ghdc, Mrpl42, Prkar1a, Eif4a1, Ccl2, Rapgef5, Eif4ebp1, Psmd4,
Decr1, Trak2, Slc4a1ap, Lrg1, Ppa1, Tfg, Tmem126a, Mavs, Rangrf, Chst10, Itpa, Rpl35a, Ndufb10, Wbp2, Tyrobp, Nid2, Psmb4, Slpi, Gda, Acta1, Plpp7, Sert1, Sesn1, Hopx, Klf9,
Fth1, Baiap2, Pmpca, Adamtsl4, Mcee, Hspb6, Ldhb, Gadd45a, Aoc3, Pdk1, Oas1k, Gypc, Hcfc1r1, Junb, Rasl10b, Add3, LOC100125365, Lgals1, Mag, Hadhb, Snrpb, Tarbp2, Slc16a1, Poglut3, Rxrg,
Ndufaf3, Cisd2, Tcea3, Bcl2l13, Ccdc141, Vps51, Ccr5, Mapk6, Tmed7, Atic, Ehd4, Fam162a, Bag3, Ldb3, Hccs, Copb2, Naxe, Mrps18b, Unc119, Rpl10, Hypk, Kdelr2, Rgs5, Ndufv2, Zbtb7a,
RT1-Da, Macrod1, Tpm4, Smad5, Ssr2, Fhl2, Rsl1d1, Psmb3, Ndufb8, Capn15, Spink8, Mrps35, Timm21, Cdh13, Atp5po, Rps6, Mrpl57, Eif3a, Mpp1, Bag6, Ramp2, Snn, Dnaja2, Cdh1, Nipsnap1,
Mrpl18, Acyp1, Smyd2, Bhlhe41, Inhbe, Fgf9, Eif2s1, Lamb1, Kdelr1, Nucks1, Mgat3, Tnni3, Sirt5, Mybpc3, Phospho1, Bckdhb, Usp2, Atp5f1d, Gatad2b, Fmc1, Hrc, Cox17, Tnfsf12, Anxa1, Rps17,
Myl3, Acadl, Fmo1, Mrps9, Ndufs7, Ndufa5, Fuom, Obscn, Trak1, Ddit4l, Ola1, Mtch2, Cox5a, Adora3, Ppif, Laptm4b, Tnrc6a, Gpcpd1, Ttn, Cxcl9, Rpl29, Psma6, Adra1b, Atp5mc2, Neurl2,
Ndufa10l1, Crat, Pdp1, Col4a1, Kcnk3, Ppfibp1, Immt, Lyz2, Rps7-ps20, Ndufa3, Spop, Cox14, Vegfb, Rps10, Araf, Shmt2, Psmd12, Khk, Coq3, Ptp4a3, Col5a1, Palm2akap2, Sgcb, Bach1, Trap1,
Prph, Psma2, Amhr2, Tnni3k, Slc25a3, Alas1, Ldhal1, Dhdds, Rps11, Mrpl43, Stt3b, Mtres1, Lmcd1, Fn3k, Col6a3, Ddx1, Mxd4, Pitpnb, Map2k5, Rps15, Lman1, Tacr1, Selenoh, Rpl12, Tfam,
Mdh1, Bpnt1, Ivd, Cryab, Gripap1, Psme1, Hspb7, Psmc2, Psmb7, Atp5mc1, Ndufaf8, Agl, Mrpl30, Bsg, Mrps5, Ccnd2, Mtx2, Nrep, Eif2s2, Ngdn, Sult1a1, Hddc2, Plaa, Cavin3, Tpm1,
Mfap5, Cdc5l, Adprhl1, Lamtor1, Smim3, Mrpl32, Hhatl, Mmp14, Ptgds, Tmem82, Nfib, Csrp3, Trappc2l, Mrps23, Lmod2, Habp4, Cdv3l1, Mrfap1, Kmt5a, Atp2b1, Eif5b-ps1, Phpt1, Tsc22d1, Hip1, Nnt,
Pts, Psmd3, Tle5, Ccl5, Mdh2, Ttc1, Rpl6, Cidea, Mfge8, Degs1, Tln2, C1qa, Perp, Cycs, Mef2a, Plpp3, Pgm2, Rtn2, Vps29, Pcsk7, Gbe1, Pgap6, Cops9, Msrb1, Foxa3,
Nptxr, Kgd4, Gipc2, Trim72, Pnpla2, Babam2, Zc3h7a, Strn4, Furin, Gfm1, Coa5, Ctsh, Nexn, Capg, Cmbl, Tbca, Suclg1, Atp5mf, Lynx1, Nap1l4, Uqcrc2, Isg20l1, Abi1, Hmgn1, Commd6,
Ehd2, Upp1, Popdc2, Cox6a2, Smpd1

Down-regulated or lower (219):
Abra, Acaa2, Acadvl, Ackr3, Acta2, Adamts1, Afg3l2, Akt2, Alpk3, Ankmy2, Ankrd10, Anxa5, Apoe, Arhgap21, Arl2bp, Arl6ip5, Atf3, Atg12, Atp1b1, Atp5f1a, Atp5f1c, Atp5mc3, Atp6v1c1, Banf1, Bcas2,
Bckdk, Bmal1, Btbd2, Btg2, Bzw1, Bzw2, C17h6orf62-ps1, Calm3, Canx, Cav1, Cavin2, Ccn2, Ccnt2, Cd36, Chmp5, Churc1, Cib1, Cisd1, Clk2, Cltc, Clu, Copa, Cope, Cops4, Cox15,
Cox7b, Cpd, Cpt1b, Ctbp1, Ctsd, Dcn, Ddc, Ddx50, Depp1, Dmac2, Dnaaf9, Dnpep, Doc2g, Dstn, Echs1, Egln1, Egln3, Fabp4, Fam120a, Fblim1, Fermt2, Fez2, Fhl1, Flna, Fos,
Fundc1, G0s2, Gask1b, Gdi2, Gja1, Gnao1, Gpc1, Hipk1, Hmgn3, Hprt1, Hspa5, Hspa8, Hspe1, Htra3, Ier2, Igfbp5, Inpp5a, Itga7, Itgb1, Jun, Kank1, Klc1, Klf4, Lamb2, LOC690109,
Lrp1, Lypla1, Maf1, Mfn2, Miga2, Mmp2, Mrpl28, Mrpl41, Mtus1, Myadm, Ndufb11, Ndufb5, Necap1, Nedd4, Nme2, Nomo1, Nudt4, P4hb, Pacc1, Pde4b, Pdia3, Pdk2, Pdlim3, Pecr, Penk,
Pgam1, Pgp, Phb2, Pkdcc, Pkig, Plcg1, Plekhb2, Pmvk, Pnrc1, Ppp1cb, Ppp1cc, Ppp1r3c, Ppp2ca, Pqbp1, Prcc, Psmd5, Pyroxd2, Rab11fip5, Rack1, Raly, Rbm39, Rcan2, Rere, Rgs2, Rhot1,
Rnase4, Rnf10, Rnf19a, Rnpep, Rps19, Rps20, Rps8, Rrad, S100a16, Scn7a, Sdcbp, Sdhb, Sdhd, Selenof, Selenop, Selenow, Sema6a, Sft2d1, Sh3bgr, Sik1, Slain2, Slc12a7, Slc25a4, Slc38a2, Sod2,
Sorbs1, Sorbs2, Sparc, Srsf3, Srsf5, St3gal6, Stard7, Sumo3, Sypl1, Tceal8, Terf2ip, Thada, Tigar, Tjp1, Tmed2, Tmem14c, Tmem256, Tmem38a, Tmem65, Tns1, Tppp3, Tprg1l, Tpt1, Tspan12, Tspan3,
Ttc19, Tuba1b, Tubb4b, Tubb5, Txnip, Ucp2, Ugp2, Uhrf2, Uqcrh, Use1, Vdac2, Vegfa, Wls, Ywhah, Zeb1, Zfand6, Zfp219, Zfp36, Zfp36l1

Set: Epinephrine-0.0375 mg/kg in Saline-Rat-Heart-3d
